LJP005 MCF10A 24H-TWS-119-10
Homo sapiens, Enrichr library LINCS L1000 Chem Pert

Set type: genes differentially expressed after treatment with a drug or compound
Resource: https://clue.io/

Up-regulated or higher (122):
ACKR3 ADA2 AKR1C1 APOD ASPN ATM BTG1 C1orf54 C1R C1S CA12 CADM1 CAPN1 CD44 CEACAM5 CELF2 CFB CFD COL11A1 COL2A1 CST1 CTSK CXCR4 CYB5R1 CYP4B1
DCN DKK3 E2F2 EAPP EFHC1 EFNA1 EHD3 EMP2 EXPH5 FAM13A FBLN1 FBLN2 GAA GLUL GOLGA8A GPNMB GSTM3 GUSBP3 H2AC6 HERC6 HILPDA HLA-E HMGN3 HSPB8 IFI27
IFITM1 IGFBP5 IRF9 KDM3A KLHL24 KRT13 KRT19 LEF1 LGALS3BP LOC100272216 LTBP1 LUM MAGEA3 MAN1A1 MAOA MGP MINDY1 MME MSMB MUC1 MUC4 MXRA5 NCOA2 NEBL NOTCH3
NUPR1 ORAI3 PAK6 PBXIP1 PDCD4 PHKG2 PIK3IP1 PLAAT4 PLEKHF2 PLVAP PRKAR2B PROS1 PTN RAB25 REEP1 RGCC RGS1 RGS2 RIPOR2 RUNX1T1 S100A4 SELENBP1 SERPINF1 SLC25A14 SLC2A3
SMA4 SOD2 SPATA20 SPON2 SPTSSA STK26 STS SULF1 SULT1A1 SULT1A2 SYBU SYNE2 TMT1A TNS1 TRIM22 TSC22D3 UCP2 UST VWA5A WDR45 YPEL5 ZNF91

Down-regulated or lower (115):
AURKA, SLC20A1, MCM2, LYN, SLC16A3, PSAT1, HMGA2, PHLDA2, WSB2, KRT6B, CEP55, ENC1, BIRC5, DONSON, PTX3, GLIPR1, EMX2, TUBB, RPL37A, MCM5, RPS11, MCM10, TOP2A, FOSL1, SACS,
UPP1, DUSP6, EIF4EBP1, ALDH1A3, PARP2, CCNA2, ANPEP, COTL1, ITGB5, DUSP4, ANXA3, RANBP1, ACTB, RFC3, PHLDA1, SCGB1D2, RAC2, EGR1, LIG1, SNRPB, TUBA4A, F3, LBR, VRK1, CDC25A,
EZH2, KIF14, RPL38, TPX2, CDK1, IER3, CDC6, TFF1, TNNT1, UBE2C, CDCA4, MCM6, PLK1, SCGB2A2, EREG, KRT17, PCNA, CENPA, UAP1, LGALS1, CCND1, ACTN1, RRM2, SCGB2A1, CCN1,
THBS1, STMN1, ACSL1, SRM, RRAS2, TUBB3, SOX9, CHEK2, CDC20, DKK1, UBE2S, MAP4K4, WNT5A, DDAH1, BUB1, LTF, TUBB6, GINS2, TACC3, FEN1, ECI2, MCM4, DNAJC9, DTL, KIF20A,
POLE2, LMNB1, PRSS3, SERPINE1, TRIP13, CSE1L, FSCN1, MYBPC1, ZWINT, SERPINE2, GINS1, TYMS, CCNF, NAV3, FLNA
